# CPC014 A375 6H-ei-155-10.0

Organism: Homo sapiens
Source: Enrichr library LINCS L1000 Chem Pert
Set type: genes differentially expressed after treatment with a drug or compound
Resource: https://clue.io/

Up-regulated or higher (43):
BTN3A2, ITGB3, LILRB3, LAP3, LDB3, ABI2, CADM4, EGFR, NR2F6, CCND1, DHRS7, AKR1C3, ITGA10, CAV2, NOTCH1, PNLIPRP2, DOP1A, NXT1, ANXA11, GGCX, PTK2B, TLCD3A, PMPCA, CDH4, BMP7,
EVX1, SYK, CHCHD7, AGO2, ART1, B9D2, TANK, RAP1GAP, ZNF287, KDM4C, CEP72, CACNA1G, ST3GAL6, ZNF821, ARID5B, TFDP1, PPFIBP2, ADH5

Down-regulated or lower (28):
- PPP2R5D (protein phosphatase 2 regulatory subunit B'delta)
- TLE6 (TLE family member 6, subcortical maternal complex member)
- ZNF783 (zinc finger protein 783)
- MSX1 (msh homeobox 1)
- SLC27A3 (solute carrier family 27 member 3)
- CHD7 (chromodomain helicase DNA binding protein 7)
- IFNA2 (interferon alpha 2)
- BEX4 (brain expressed X-linked 4)
- CRY2 (cryptochrome circadian regulator 2)
- NRP1 (neuropilin 1)
- PKLR (pyruvate kinase L/R)
- BCAT1 (branched chain amino acid transaminase 1)
- ZNHIT2 (zinc finger HIT-type containing 2)
- ASPN (asporin)
- PHC1 (polyhomeotic homolog 1)
- ASS1 (argininosuccinate synthase 1)
- C2 (complement C2)
- TMCC1 (transmembrane and coiled-coil domain family 1)
- FGA (fibrinogen alpha chain)
- FAM234B (family with sequence similarity 234 member B)
- CCL17 (C-C motif chemokine ligand 17)
- LINC01565 (long independently transcribed non-coding RNA 1565)
- ZNHIT6 (zinc finger HIT-type containing 6)
- ZNHIT3 (zinc finger HIT-type containing 3)
- NPAS2 (neuronal PAS domain protein 2)
- ZNF79 (zinc finger protein 79)
- ITGB3BP (integrin subunit beta 3 binding protein)
- CTNNA1 (catenin alpha 1)
